Organism: Homo sapiens
Source: Enrichr library RNAseq Automatic GEO Signatures Human
Set type: genes differentially expressed between conditions of a GEO RNA-seq study

Up-regulated or higher (250):
AC136616.1, AC141586.5, ADGRE2, ADM, ADPRH, AEN, AKAP8L, ALKBH1, ANKRD13A, ARRDC4, ASB7, ATF3, ATG2A, AVPI1, BBC3, BCL2L11, BIRC3, BMP2, BPGM, BRD2, BTG1, BTG2, C10orf88, C21orf91, CCDC157,
CCNG1, CCP110, CD70, CD83, CDK5RAP1, CDKN1A, CEACAM19, CEP68, CFAP53, CHCHD7, CITED2, CPEB2, CSF1, CSRNP2, CTD-3138B18.4, CTSL, CYLD, CYP1A1, DBR1, DCP1B, DCUN1D3, DDB2, DDIT3, DEPDC7, DHX38,
DLL1, DNAJB9, DRAM1, DUSP1, DUSP10, DUSP5, E2F7, EAF1, EGR1, EGR2, EGR4, EOLA2, ERN1, ESAM, EXO5, FAM117A, FAM161B, FAM53C, FAS, FBXL12, FLCN, FOS, FOSB, FRS2, GABARAPL1,
GADD45A, GADD45B, GCH1, GCNA, GCNT4, GPATCH3, GPR155, GTF2B, HBEGF, HCFC2, HELQ, HES1, HLA-B, HOMEZ, HROB, ICAM1, ID2, IER3, IER5, IFIH1, IGHMBP2, IL12A, IL1B, IL6, INHBA,
INTS6L, IRF1, JUNB, KBTBD8, KCND3, KCTD13, KDM6B, KIAA1614, KLHL28, KRABD5, LACC1, LCA5, LIF, LSMEM1, MAP2K3, MCL1, MDM2, MSX2, MXD1, NARF, NEK8, NFKB2, NFKBIE, NKX3-1, NOCT,
NR4A3, NUAK2, NXF1, OPTN, PANX1, PGM2L1, PHLDA3, PIM2, PLA2G15, PLK2, PLK3, PMAIP1, PNRC1, POLG, PPM1D, PPP1R15A, PPP4R1L, PPP4R3A, PRDM1, RAMAC, RAMACL, RAP2B, RASD1, RASL11A, RBBP6,
RCBTB2, RELB, RGS16, RHOB, RHOV, RIOK3, RNF19B, RRP8, RSRC2, SAT1, SCAND3, SDC4, SELENOM, SEMA6C, SERPINA6, SERTAD1, SESN1, SESN2, SIRT4, SLC25A25, SLC25A30, SLC25A4, SLC30A1, SLC6A10P, SLC7A6OS,
SLC9A1, SLFN5, SMG8, SMOX, SNRNP27, SNX16, SOD2, SRSF8, SUGP1, TANK, TAP1, TBC1D10A, TBX3, TENT5A, TENT5C, TGFBR1, THAP2, TNFAIP3, TNFRSF10A, TNFRSF10B, TNFSF9, TOGARAM1, TP53, TRIM39, TRIM4,
TSC1, TSPYL2, TXNIP, UFM1, USP38, UTP25, UTP3, VASN, WDR47, WHAMM, ZBTB11, ZBTB43, ZBTB49, ZBTB8A, ZC3H12A, ZC3HAV1, ZGLP1, ZMAT3, ZNF165, ZNF175, ZNF197, ZNF222, ZNF225, ZNF256, ZNF267,
ZNF283, ZNF304, ZNF317, ZNF394, ZNF408, ZNF416, ZNF432, ZNF442, ZNF461, ZNF488, ZNF526, ZNF547, ZNF597, ZNF622, ZNF625-ZNF20, ZNF627, ZNF654, ZNF669, ZNF697, ZNF773, ZNF790, ZNF844, ZNF93, ZSWIM3, ZSWIM4

Down-regulated or lower (250):
NAA40, PIGC, MECP2, TAF4, PSMG3, MET, KIAA0232, SHLD2, LDLR, ARHGEF39, FBXO43, GPR180, SPIN4, KLHL27, PLCXD1, CBX8, GLI2, INCENP, SAP30L, MEX3A, SEMA3A, TFAP4, GNAQ, TCHP, TRIM13,
MAT2A, DNA2, UGCG, RSBN1L, EYA1, SMAD6, HS3ST3A1, OGFR, CTBP2, PTPN12, YAP1, HOXB2, NFYA, LRRC8D, MTERF3, DHFR2, PACSIN2, CENPA, ABHD17C, TFAP2B, RCCD1, ARID1B, H2AX, PIGA, ZC3H14,
CEP192, PHC2, DBF4, PARP2, SH3PXD2A, RASSF8, VANGL1, TCEANC2, C2orf69, DCBLD2, C5orf24, SLC20A1, SNX18, SPRY2, SRGAP2, AC145212.2, TOE1, ARF6, FNDC3B, KAT7, PTPRJ, GPAT3, RCAN3, WWTR1, GJC1,
SOX5, DTD2, PBX2, MIDEAS, KCTD7, MED22, CBX6, TRAM2, ZMYND8, TNFRSF21, ANKRD50, OTULIN, GPX8, KIF2A, BCOR, TRAF2, NFATC2, CCSAP, SIAH2, GPSM2, SLC35G1, PDE9A, PPARG, GEMIN4, DCAF16,
DNAJC14, PHLDB2, C1orf216, IGF2BP2, HSPA8, PDS5B, ZBTB12, ARHGAP12, MIS18BP1, TRIB2, USP12, DYRK2, BIN3, TSHZ1, FDXACB1, RASA3, BCAR3, KANK1, IQCC, KIAA1143, TMEM177, RASSF3, CDCA7, ADGRL2, AP5S1,
TFAP2C, FMNL3, CLMP, ZHX3, MICAL3, FZD2, CXXC5, SRPK2, ZNF706, SRRM3, CMTM4, HOXD13, ZNF32, IFT38, JADE2, ZMIZ1, RASSF7, PDIK1L, CRYBG1, C1orf174, PPP1R26, PKNOX2, LPAR1, SLCO4A1, FYN,
HDAC7, LONRF1, ARSJ, RNF216, AGO2, PTCH1, PAGR1, DOT1L, PRMT6, NR2F2, KIF23, HOXB3, SPRED1, IREB2, PXDC1, BMPR1A, LPCAT1, TRAF5, KCTD6, VKORC1L1, TMEM121, PKP4, SHROOM1, FLRT3, TRABD,
ITPRIPL1, UBE2G1, TBL1XR1, NUP98, WNK4, FZR1, LIMD1, KBTBD6, PSRC1, UBL4A, NHSL1, ZDHHC14, EBF3, EXT1, ASXL1, MANSC1, MTMR12, TGFB1I1, ADNP, SEMA4C, CHST6, ZMYM1, DLX1, DENND6A, BNC2,
SLC4A7, NDE1, MAP3K5, TBL1X, JADE1, PCBP1, MOSMO, ANKRD9, PTK2, CFAP97, CENPB, GCNT1, LSM12, KIF20B, UBTD2, BICD1, CCNF, MLLT10, AP3M2, KNSTRN, RAI1, ZBED8, MLLT1, KCNG1, ASAP2,
BORA, EXTL1, TCF7L2, PRR12, PXN, VAV2, IFIT5, MPHOSPH9, MEOX2, ZEB1, PATZ1, ZFX, CCNJL, G2E3, CDPF1, RGS19, TIPE1, POFUT4, PXYLP1, NIF3L1, UBE2R2, CDCA4, HYLS1, CDK6, MRGBP

Set: A375 Dying Immunogenic Non GSE163377 2
Study: GSE163377
